# Cysteamine (hydrochloride)_Hs 766T

Organism: Homo sapiens
Source: Harmonizome dataset Tahoe Therapeutics Tahoe 100M Perturbation Atlas
Set type: drug perturbation
Association: gene-drug perturbation associations by differential expression of gene following drug perturbation
Measurement: gene expression by RNA-seq

Cysteamine (hydrochloride) perturbation in Hs 766T cell line (Tahoe Therapeutics)

Increased expression (100):
SMAD3 MT2A MBNL1 INTS6 POTEF HSP90AA1 GPRC5A GAPDH TGM2 CYB5R3 BCL2L1 FNDC3B MSN SLCO4A1 BCAR3 AKAP13 SEPTIN9 HIVEP2 APLP2 RPS12 PRELID2 LAMA5 DOCK5 ITGA2 NFAT5
RASAL2 TBC1D8 PLAT RPS21 RPS6 KTN1 PCDH1 TBC1D5 TSC22D1 ARHGAP29 PICALM RPL11 RPLP2 PDLIM5 PLXNA2 MAML2 FOXO1 CLU MCL1 NECTIN1 CAPRIN2 CRIM1 RPL23 JAG1 RIN2
PHLDA1 SLC38A2 RPS19 ANKRD28 DUSP4 LUZP1 HIVEP3 CDKN2A SOX7 RPL21 ZMIZ1 AGAP1 HMGA2 SEMA5A VCL CDC42BPA ARB2A ATP5F1E NBEA EFNA5 TINAGL1 DDAH1 TNS4 RPS23 CMIP
CSMD2 SOX13 ANKRD12 ATP1B3 KCNMA1 TEAD1 AMOTL1 SH3PXD2A PCCA SLK IMMP2L CD44 NRG1 METTL15 RPL9 RAD51B VMP1 SLTM RPL35 ATXN7L1 SEMA3C IFITM1 PTK2 SPIDR PHF14

Decreased expression (100):
TIMP3, CD55, SULF1, HSPA5, MEF2A, PTMA, AHNAK, PGK1, HSP90B1, RAI14, MTSS1, LMO7, ABI3BP, HLA-E, NDRG1, TMSB4X, ZMYND8, CANX, SQLE, EMP1, TPT1, LAMC2, TRIO, NAMPT, STC1,
GOLGA4, ANXA2, RBM39, KCNK1, ATP1B1, CALB1, SCD, IGF2, LDHA, ST3GAL6, ERO1A, ARFGEF2, CAVIN1, CAV1, EXT1, KDM3A, ESYT2, OGA, LMNA, COPB1, ANXA1, FLNB, LMAN1, COL17A1, FN1,
HNRNPU, BZW1, CALU, PJA2, S100A10, ZC3HAV1, KRT6A, KRT17, RRBP1, ARPC2, ENO1, MORF4L2, YWHAZ, TPM4, DSG2, SPAG9, RICTOR, PHLDB2, PRRC2C, ITCH, PDIA3, DDX17, NPEPPS, IQGAP1, PARP4,
XPO1, EZR, GFPT1, IFIT3, THBD, FBXO11, ZEB1, HM13, TRPC4AP, MARCHF6, WARS1, GNAS, PTTG1IP, RAI1, MXI1, BHLHE40, SEMA4B, CD99, RPLP1, FNDC3A, PODXL, ERGIC1, RAB2A, GNAI3, VDAC1
